Organism: Homo sapiens
Source: Harmonizome dataset LINCS L1000 CMAP CRISPR Knockout Consensus Signatures
Set type: gene perturbation
Association: gene-gene associations by differential expression of gene A following perturbation of gene B
Measurement: gene expression by L1000 assay

Increased expression (250):
RHOB, FN1, MGP, TACSTD2, DHRS2, CRYAB, CFI, HOPX, PEG10, PCP4, GPX3, ID4, CPE, ABAT, ARHGDIB, FHL1, PTGER4, MT1E, C7, FABP7, NEBL, GJA1, RARRES2, CHI3L1, FABP5,
PPP1R3C, TFPI2, PNMA2, BEX1, ADGRL2, SPARC, FAM107A, CXCL12, LXN, PTGIS, TFPI, ABLIM1, LMO3, SNX7, CSTA, CCN2, LPAR6, PEG3, ANXA1, ICAM2, PLS3, FRZB, GPM6B, CLEC2B, ARID4A,
PITX3, SERPINB2, LTF, AGT, PTPRN2, FABP4, SOBP, SLC2A10, CYTL1, GIMAP6, ADIRF, LGMN, TRIM22, GATM, FEZ1, ADH1B, CD59, IFI27, MT1H, PKIA, SPINK2, S100A8, RGS4, CX3CR1, ARMCX1,
AIF1, LY96, CTSD, TM4SF1, LAPTM5, POSTN, BBOX1, CD69, EFEMP1, RNASE6, IGFBP5, ANK2, THBS1, DLK1, CDH6, GIMAP4, MT1F, CNN3, ACTR2, MAGEH1, BDH2, AQP1, APOC1, KCTD12, AOX1,
ZBTB20, TSPAN7, QKI, PLA2G2A, EDN1, CADM1, LST1, ARHGAP29, APOC2, WSB1, SGCE, EPAS1, ORMDL2, IGFBP4, IFITM2, RHOBTB1, SELL, GNAS, ID3, SRPX, LIPG, PDIA3, LYZ, ARHGEF6, HSD17B11,
DNAJA3, HCLS1, GTF2H5, RHOBTB3, HSPB1, TYMS, MS4A4A, MT1HL1, KRT5, TCEAL4, THBS2, ABCD3, PAH, ETV1, ITM2A, RFTN1, GNG11, TOX, ACTR3, FSTL1, TMEM230, DYNLL1, CD200, MT1G, TMEM176A,
SLC16A2, CD93, IFI44, GLDC, SSBP2, IFI44L, ZBTB10, CHI3L2, SPAG16, TMT1A, ASCL1, POLR2L, RIDA, AP1S2, ALDH8A1, RPS27L, COL4A3, MT2A, DCN, SYT11, CNTN1, VCAN, DOK5, CYBB, KCNJ8,
VCAM1, RCBTB2, MRPL13, ABCA8, A2M, SLC25A46, GUCY1A1, COBLL1, HTRA1, NMRK1, RIPOR2, TXNDC9, LYN, CD52, ELOVL2, TMEM176B, RPL26, CPVL, LRRC17, MSMO1, CLEC7A, MT1X, ARMCX2, DKK3, IL6ST,
SLC35E3, PELI2, CILP, AKAP12, TSPAN31, FMO1, LAMC1, ALB, ATP5PD, FAS, ADGRG6, PCLAF, KCNJ16, MOCS2, RELN, MRPS33, KRCC1, DIO1, LY86, ABCA1, PBX3, H2AC6, TAGLN, SNRPB2, H2BC5,
IFITM3, BNC2, WWTR1, ORM1, H1-2, COL6A3, BTF3P11, CP, FMO2, FKBP1B, VTCN1, CHD7, FZD4, TYRP1, CCNA2, PALMD, HGD, SERPINA1, C1QA, AGFG1, LYVE1, FLRT3, PIGP, GPR65, LAMB1

Decreased expression (250):
ADO, GNA11, HOXC6, EEF1A2, PLPP2, SLC6A8, BSG, RUNX3, BIK, NELL2, PRKCSH, CIAO3, HMG20B, AMDHD2, WNT5A, SLC26A3, CA2, DEGS1, LTBP2, XK, VPS51, NVL, STX4, SLC7A11, FZD2,
UBE2S, DGKZ, HOXB7, MAZ, COL7A1, BID, GABRE, MDK, B4GALT3, ABCC4, LONP1, ZNF395, FIS1, WDR7, SLC25A1, TLE5, TBCD, RBM38, SNCA, MGAT4B, RABEP2, MUC4, FAM13A, PPIE, TRPM4,
POLR2I, TRIM28, HCRT, BAD, ADGRE5, TFF3, GREM1, MMP12, TPM2, PFKL, SPRED2, PIH1D1, PLK1, NME3, LY6E, CCNF, LSR, KLF5, PCSK5, WDTC1, TUFM, AP2M1, TWIST1, CD55, UBE2M,
EHBP1L1, TGFBI, CXCL5, PKM, ANKRD11, MUC5B, NDUFV1, CDIPT, PIP5K1B, AKAP8L, CNPY3, TUBGCP2, TMEM259, MTA1, MYBL2, GAS6, SLC4A2, CAPNS1, ACTN4, LAMA5, SI, CBX6, TMC5, MCOLN1, CDC34,
INTS1, UQCRC1, CYP27B1, SLC20A1, TOB1, MARCHF8, IGFBP2, GLG1, MAP2K2, PI4KA, SNRNP70, DNAJC6, AKT1, PTGES, JUNB, EIF3B, HOXB6, CHN1, CDCP1, SELENBP1, P4HTM, NTS, PTGS2, NIBAN1, CPSF1,
MAEA, CNOT3, TWF2, CDKN2A, CDK5RAP3, ENO2, ARHGEF18, PHLDA2, SORBS3, STX1A, ADAT1, AQP3, MAPKAPK2, PCGF2, FOXM1, ZBTB18, PNPLA6, SH3GLB2, WDR13, PSMC3, BRD4, IGF2BP3, APLP1, DUSP2, FABP6,
MYT1L, TRIB3, GTSE1, ABHD4, BRD2, ECPAS, VPS37B, GRB7, SIX2, PRTN3, TGFB1, MYRF, PRKCZ, PAK4, ULK1, CRYM, MAGEB2, DGAT1, TENT4A, PRRC2A, ENTREP3, CD320, KRT20, XPO6, SEMA3C,
SLC2A1, SF3B2, LMNB2, ST6GALNAC4, BAG6, DSP, VEGFA, SNX13, MRPS2, LRP4, ZNF768, CHST1, ORC1, SLAMF1, TFF1, ELF3, NT5DC2, TOX3, SLC1A5, INPPL1, PAEP, SIK1, YARS1, MVP, MICALL2,
SMARCB1, RNPS1, USP21, PLEC, PIM1, STIP1, GTPBP1, TFRC, KLF4, MXI1, CHKB, ANO1, SEZ6L2, HERPUD1, BASP1, NAPA, KCNN4, ZBED1, PNKP, RNF187, GTF3C1, ALAS2, SPINT1, LTBP4, SART1,
FBN2, PLXNB2, UBAP2L, FARSA, NR5A2, INSR, TOP6BL, EPB42, RRP12, MKRN1, COL4A6, SLC7A5, IQCE, TMSB15A, MAGEA3, ATP5F1D, TNK2, LMAN2, ELP1, CLTB, IL7R, SNAP25, NPTXR, TSC2, FBXO28

Set: MDM4
MDM4, p53 regulator. This gene encodes a nuclear protein that contains a p53 binding domain at the N-terminus and a RING finger domain at the C-terminus, and shows structural similarity to p53-binding protein MDM2. Both proteins bind the p53 tumor suppressor protein and inhibit its activity, and have been shown to be overexpressed in a variety of human cancers. However, unlike MDM2 which degrades p53, this protein inhibits p53 by binding its transcriptional activation domain. This protein also interacts with MDM2 protein via the RING finger domain, and inhibits the latter's degradation. So this protein can reverse MDM2-targeted degradation of p53, while maintaining suppression of p53 transactivation and apoptotic functions. Alternatively spliced transcript variants encoding different isoforms have been noted for this gene. [provided by RefSeq, Feb 2011] (NCBI Entrez Gene Database, 4194)
Link: https://ncbi.nlm.nih.gov/gene/4194
